FOXI1
Homo sapiens, Harmonizome dataset CM4AI KOLF21J CRISPRi Gene Perturbation Atlas

forkhead box I1. This gene belongs to the forkhead family of transcription factors which is characterized by a distinct forkhead domain. The specific function of this gene has not yet been determined; however, it is possible that this gene plays an important role in the development of the cochlea and vestibulum, as well as embryogenesis. Mutations in this gene may be associated with the common cavity phenotype. Two transcript variants encoding different isoforms have been found for this gene. [provided by RefSeq, Jul 2008] (NCBI Entrez Gene Database, 2299)

Set type: gene perturbation
Association: gene-gene perturbation associations by differential expression of gene A following perturbation of gene B
Measurement: gene expression by RNA-seq

Increased expression (227):
PI16, IQCJ, DRICH1, SKOR2, CDKN2B, MUC5B, FOXR1, OR2J2, RALGAPA1, PAX5, PRL, IL5RA, SIRPB2, SLC46A2, IGFL4, GNLY, CD1C, SPINK6, NANOS2, NXPH4, CRB1, NCF1, RASSF10, MUSK, GRIA2,
CCL3L3, ADAT3, LRRIQ4, XPNPEP3, GRIN2C, LGALS9, MLF2, REM1, OR2B11, SPACA3, MYL5, GTPBP3, ANKK1, CCT8, DIRAS2, GPR22, MYCT1, HCRTR2, ANKRD34C, OTUD6A, BIRC3, C9orf152, CIMIP2C, THEMIS, TBC1D3I,
KY, HBG2, CAPN9, CCER2, FRG2C, NSMCE4A, SLC2A5, SMPX, TTC23L, GCSAM, GBP3, GBP4, AGA-DT, SPAAR, ACP4, GARIN5B, CATSPERZ, KASH5, MSANTD5, ACOD1, SLURP2, RAB5IF, GPR85, NCLN, ABHD15,
PANX3, PVRIG, CLTA, CES3, SIX3, SLC6A18, PDE6G, PDE6C, SLC6A3, SLC5A9, DSG1, AGA, ALG10B, BARX2, TACR2, C1QL2, TBX5, SCRT1, NPIPB9, CD79A, ANXA10, C3orf80, BMF, SLC10A6, IFNL4,
OR56A4, EDN3, SUPT20HL2, GCGR, MESP1, POF1B, KLHL6, THTPA, RBMXL1, LY96, DMRT1, PRSS55, SULT1E1, CIDEC, SMYD1, STAB2, KCNK4, HAMP, ADORA1, CLRN1, HM13, TEKT5, TRIM50, ENTPD8, TTC9B,
IL1B, C2CD4C, ALOXE3, COL17A1, SERINC4, KLK5, CDRT15L2, CTAGE9, CYP2A6, KLF1, BPIFB1, SLC31A2, SLC52A1, PRSS54, PRSS57, RAVER2, SLC17A6, PATL2, TMPRSS13, TMEM156, HPGDS, PCDHGA4, RNF148, ARHGAP40, PPP1R3F,
ANGPTL7, FAM161B, RNASE6, UFSP1, CHST5, AMPD1, PDK4, GJC2, ZPBP, KCNA5, FOXP3, SYTL4, IER5L, ALOX15B, PRH2, SLC24A5, TMEM31, AOC3, CARNS1, SLITRK1, DMTN, ABCD3, EFCAB10, RILPL1, PRTN3,
PTCRA, CTSA, MST1, VSIR, UGT2B4, RHCG, NT5C3A, RIC8A, RNF222, ASMT, FETUB, GCC2, RGPD4, HSD17B1, KIAA1191, EMILIN2, RPL22L1, SAR1B, IFT52, MAFG, CORO1B, SPSB4, RDH12, SETX, TAMM41,
TMBIM1, EMD, CREG2, ZCRB1, HIRA, IRAK1, AMDHD2, LSM10, KIF7, PNP, TMED10, KSR1, SRGAP2, POLI, ZNF182, MAP1S, TAF2, M1AP, PTGES, ELOA, PIAS3, PARL, NR2C1, SCG5, NDUFV2,
SCAMP4, TSTD2

Decreased expression (87):
IMMP2L, THAP9, EPSTI1, RABGGTA, NAA15, C8orf58, POLQ, TAF9, WDFY3, KCNJ12, PYGM, IL17C, ZNF641, UPK3B, CHST13, FLT3, INSYN2B, LARS1, UBA3, DUSP2, RPS6KC1, ACTR6, FAM186B, ZNF222, ALDH8A1,
LHX1, CFAP141, LOC124903233, TNS4, ALOX15, SLC22A10, TRPC4, CALCA, C19orf67, NR2C2, OVOL3, GUCY2D, TFF3, CLEC19A, SYTL3, FAM177B, RASGRP3, TBC1D9B, AGXT2, VWA7, GNA15, ERMN, SIDT1, CCDC172, FKBP1C,
C11orf16, ZNF844, COL11A2, DNM3, NECAB2, C3orf70, OTUD7B, UBE2Q1, GUF1, RPTOR, BCL2L10, TMEM229A, TAFA5, PIWIL2, KLF8, PSMB9, MED18, GP6, ATP11A, ZNF274, CELF2, TLR3, SLC35F1, BCAS4, AIP,
MEX3D, PLD5, C9orf85, CTNND1, C6orf62, EPS15L1, PTGIS, PIGQ, KGD4, GLRX2, MDM2, SLC44A3
